BRD-K41859756_-666_SW620_6.0_h_10.0_um
Homo sapiens, Harmonizome dataset LINCS L1000 CMAP Signatures of Differentially Expressed Genes for Small Molecules

Set type: small molecule perturbation
Association: gene-small molecule associations by differential expression of gene following small molecule perturbation
Measurement: gene expression by L1000 assay

Increased expression (48):
- COL5A2 (collagen type V alpha 2 chain)
- TSPAN13 (tetraspanin 13)
- P4HA2 (prolyl 4-hydroxylase subunit alpha 2)
- PXDN (peroxidasin)
- PON3 (paraoxonase 3)
- TRIB3 (tribbles pseudokinase 3)
- 1060P11.3
- NUDT11 (nudix hydrolase 11)
- HMOX1 (heme oxygenase 1)
- AMDHD2 (amidohydrolase domain containing 2)
- VNN1 (vanin 1)
- HSP90B1 (heat shock protein 90 beta family member 1)
- BASP1 (brain abundant membrane attached signal protein 1)
- ARID5B (AT-rich interaction domain 5B)
- ATF3 (activating transcription factor 3)
- HSPA9 (heat shock protein family A (Hsp70) member 9)
- HLA-DQA1 (major histocompatibility complex, class II, DQ alpha 1)
- MMUT (methylmalonyl-CoA mutase)
- RHOB (ras homolog family member B)
- CEACAM6 (CEA cell adhesion molecule 6)
- SHMT2 (serine hydroxymethyltransferase 2)
- WARS1 (tryptophanyl-tRNA synthetase 1)
- BAG3 (BAG cochaperone 3)
- IL7R (interleukin 7 receptor)
- DDIT3 (DNA damage inducible transcript 3)
- TPR (translocated promoter region, nuclear basket protein)
- NEAT1 (nuclear paraspeckle assembly transcript 1)
- PHGDH (phosphoglycerate dehydrogenase)
- DDIT4 (DNA damage inducible transcript 4)
- PDE4DIP (phosphodiesterase 4D interacting protein)
- NUCB2 (nucleobindin 2)
- WIPI1 (WD repeat domain, phosphoinositide interacting 1)
- PAPSS2 (3'-phosphoadenosine 5'-phosphosulfate synthase 2)
- CTH (cystathionine gamma-lyase)
- SERPINH1 (serpin family H member 1)
- DNAJB1 (DnaJ heat shock protein family (Hsp40) member B1)
- HSPA6 (heat shock protein family A (Hsp70) member 6)
- HSPH1 (heat shock protein family H (Hsp110) member 1)
- HPSE (heparanase)
- PTGER4 (prostaglandin E receptor 4)
- INHBE (inhibin subunit beta E)
- DNAJC12 (DnaJ heat shock protein family (Hsp40) member C12)
- RABAC1 (Rab acceptor 1)
- AGR2 (anterior gradient 2, protein disulphide isomerase family member)
- HSPA1A (heat shock protein family A (Hsp70) member 1A)
- HSPB1 (heat shock protein family B (small) member 1)
- PDIA4 (protein disulfide isomerase family A member 4)
- SPAG16 (sperm associated antigen 16)

Decreased expression (34):
CA1, CD36, CDC20, CDC25A, CHST2, CXCL14, CYTL1, DUSP4, DUSP6, EGR1, EGR3, EXOSC4, FOSL1, GSTM3, H2AX, HBD, HBEGF, IER3, IGFBP2, ITGA6, LEPR, MYH11, PHLDA1, PTDSS1, PTGDS,
RBP1, SPRED2, TAC1, TFRC, TIPARP, TNC, TSPAN5, UBE2S, ZFP36L2
